Gene list: Ixabepilone
Species: Homo sapiens
Database: Enrichr library LINCS L1000 Chem Pert Consensus Sigs
Set type: genes differentially expressed after treatment with a drug or compound
Resource: https://maayanlab.cloud/sigcom-lincs/#/Download

Up-regulated or higher (241):
A2M, ABCG1, ACTN1, ACTN4, ADRM1, AGRN, ALB, ALCAM, ALOX5, AMZ2, ANKRD27, ANPEP, ANXA1, ANXA3, APOD, ARNT2, AUP1, AURKA, AXL, BAG2, BEX1, BIK, BIRC5, BUB1B, CA2,
CAB39, CAP2, CAPN2, CAV1, CAV2, CAVIN1, CCDC86, CCL2, CCN1, CCNB1, CCNB2, CDC20, CDKN1A, CDKN3, CDR2L, CHMP4A, CHN2, CLCA1, CLEC5A, CLGN, CLIC5, COCH, COL4A5, COTL1, CRELD2,
CSGALNACT1, CTSL, CXCL2, CXCL3, CXCL8, CYTL1, DDX10, DDX39A, DEPDC1, DLC1, DNAJA3, DRAP1, DUS1L, E2F5, EBNA1BP2, EGR1, EIF3B, EIF3J, ELK3, EMC8, EMP3, EPHA2, EREG, F3, FGF13,
FJX1, FOSL1, FSCN1, FST, FSTL1, FXYD5, FZD5, GABRE, GADD45A, GAL, GJA1, GLIPR1, GPM6A, GPR171, GPRC5B, GRB14, GRIA2, GRPEL1, GSE1, GTF3A, HACD1, HIGD1A, HMG20B, HMGCS2, HOMER1,
HOMER2, HPCAL1, HRAS, ID1, INHBB, INPP1, IPO13, IRS1, ITGA3, ITGA6, ITGB1BP1, ITGB4, JADE2, JCHAIN, JMJD6, JPT1, KIF20A, KPNA2, KRT14, KRT18, LAPTM4B, LEFTY1, LMNA, LMO3, LOXL2,
LRRC59, LSM5, MFSD12, MICAL2, MMP9, MOCS2, MOK, MPHOSPH6, MRPL2, MS4A1, MT1E, MT1F, MT1G, MT1H, MT1HL1, MT2A, MTIF2, MYH11, NACC2, NECTIN3, NELL2, NFU1, NMU, NNMT, NOP16,
NOP2, NPM3, NPTX2, NR2F6, NRIP3, NT5E, NUP93, NXF3, OLFM4, OSBPL3, PADI2, PCDH9, PCGF1, PDE4A, PDGFC, PHLDA1, PIEZO1, PIP, PITRM1, PLK1, PLK2, PNO1, PODXL, POLR3E, PON2,
POSTN, PPT1, PRMT5, PSMA7, PSMD12, PSRC1, PTBP2, PTTG1IP, PWP1, RELB, REXO2, RGS1, RGS10, RND3, RPIA, RUBCNL, S100A4, SACM1L, SATB2, SCD5, SCGB1D2, SCUBE2, SDC2, SDC3, SERPINA1,
SERPINE2, SERPINI1, SH2B3, SLC20A1, SLC26A2, SLC2A5, SLC39A8, SLC7A5, SPRY2, STARD13, STEAP3, TARP, TBC1D8, TCL1A, TENT4A, TENT5A, TGFB1, TGFBI, THBS1, TIMCC, TIMM13, TIMP1, TMEM158, TNFRSF12A, TOMM34,
TPBG, TPM1, TPSAB1, TPSB2, TRHDE, TRIM14, TSPAN4, TUBA4A, TUBB6, UBE2S, VANGL1, VTCN1, WDR77, WWC1, ZIC1, ZNF512B

Down-regulated or lower (247):
BNIP3L, E2F2, IGF2BP2, TMEM51, PFDN5, SCGB1A1, STMN2, FMOD, SRP54, CDH2, ANK3, MYH10, TMEM97, MCM2, CDCA4, MTHFD2, KLF2, SEC31A, SOX4, HELLS, AFF1, RPS5, MCM5, GNPDA1, HES1,
ALDOC, SELENOP, FOXJ3, TRIB1, PCSK5, NOP53, MORC4, PCNA, TYMS, TUG1, PANK3, CD58, E2F8, ST6GALNAC2, NISCH, THBS2, WFDC2, MTMR11, NREP, ZWINT, ZNF432, RPS8, FIS1, CRTAP, UCP2,
LRRC41, DDIT4, PGK1, SEL1L, GULP1, DNAJB9, MAP2K6, RPS25, CSTA, ADD3, IDH2, ATP6V1D, AGR2, RPS4Y1, VCAM1, GOLGA7, EIF4A2, HSPA1A, COG5, NPC2, PLEKHJ1, TSPAN6, LAMP5, TSPAN8, GNPTAB,
TMEM243, CDC45, DHFR, DNAJB1, ASF1B, ARCN1, ATAD2, MXI1, TUFT1, PDGFRL, COBLL1, IDI1, CYB5A, SEC24D, VLDLR, UNG, PDE10A, HNRNPH2, SINHCAF, MGP, UBQLN2, SPINK1, KRAS, ECM2, DPYSL2,
TMBIM6, ADAR, AKR1C3, CBX5, CYP4F3, CALD1, TCIM, EGFL6, RAD9A, ALDH1A1, FANCI, MCM6, PHGDH, CHEK2, LYZ, INSIG1, SFTPA2, KIF11, AKAP9, TBX3, KLHL24, IDH1, PENK, CDK2, BPGM,
EIF3L, SMCO4, PCLAF, ZBED1, MGST3, TMED10, ERGIC3, RNMT, EEF1B2, ALDH2, GATM, IL6R, USP1, RASGRP1, AKR1A1, ZBTB35, ZSCAN18, MELK, SST, TUBB, EAPP, JMJD1C, HILPDA, C1S, DNTT,
SLC25A6, MFAP4, STAT1, FGG, LPCAT1, KDELR3, HNRNPA1, DTL, FXYD2, SH3YL1, YPEL5, ALDH3A1, TOMM70, ZKSCAN1, NUSAP1, P4HA2, LTA4H, FEN1, LUM, RBBP4, PSAP, MAN2A1, UBE2C, RAB11FIP1, WEE1,
MAGED1, CCNG2, MLLT11, DACT1, TOR1AIP1, MOAP1, PPP1R3C, FMO2, TSPAN31, RRM2, EVC, MCM3, CRYL1, KDM5D, LAMP2, AKR1B10, FMO3, TM9SF2, CCNF, CLDN4, COXFA4L2, DPP4, TENM4, MDK, KCNJ15,
CLTC, GINS1, WSB1, MSMO1, PMM1, COPB1, DDIT3, CDK1, DCN, ATP5MC2, HSPA6, PLCXD1, OGT, ECHDC2, SLC16A4, SULF1, RNF128, RAD51AP1, ENO2, PGM1, FAM111A, TOP2A, GADD45B, KRT13, DCAF16,
UBXN7, CDT1, RHOB, ATXN1, CRIP1, UBE2A, DEPP1, PDE4DIP, TMEM45A, PLPP3, HBP1, OSER1, EEF1D, BAHCC1, MDFIC, TOPBP1, HADH, CEP57, ATP1B1, SMARCA2, SYNE2, MSH6
